Organism: Homo sapiens
Source: Enrichr library LINCS L1000 Chem Pert
Set type: genes differentially expressed after treatment with a drug or compound
Resource: https://clue.io/

Up-regulated or higher (30):
APOD, BASP1, CADM1, CD9, CELF2, COL4A5, CXCL9, DST, FN1, H2BC12, H2BC12L, H2BC5, HBB, HOXA10, IFI27, IRF8, ITGAV, MAOA, MAPKAPK2, MT1F, PLA2G2A, PLEKHA5, PSD3, SH3BGRL, SIK1,
SRGN, STAR, SUB1, TMSB15A, TNC

Down-regulated or lower (47):
- TRIB2 (tribbles pseudokinase 2)
- RASGRP1 (RAS guanyl releasing protein 1)
- PROM1 (prominin 1)
- RASA4 (RAS p21 protein activator 4)
- PTX3 (pentraxin 3)
- VCAN (versican)
- KRT19 (keratin 19)
- KRT15 (keratin 15)
- CXCL8 (C-X-C motif chemokine ligand 8)
- PERP (p53 apoptosis effector related to PMP22)
- NIBAN1 (niban apoptosis regulator 1)
- MET (MET proto-oncogene, receptor tyrosine kinase)
- TACSTD2 (tumor associated calcium signal transducer 2)
- TXNIP (thioredoxin interacting protein)
- LGALS3BP (galectin 3 binding protein)
- FGFR3 (fibroblast growth factor receptor 3)
- KRT4 (keratin 4)
- BEX1 (brain expressed X-linked 1)
- SPP1 (secreted phosphoprotein 1)
- LMO2 (LIM domain only 2)
- ID4 (inhibitor of DNA binding 4)
- RGS4 (regulator of G protein signaling 4)
- XYLT1 (xylosyltransferase 1)
- KRT5 (keratin 5)
- PLXNB2 (plexin B2)
- LCN2 (lipocalin 2)
- CRISP3 (cysteine rich secretory protein 3)
- CX3CR1 (C-X3-C motif chemokine receptor 1)
- TES (testin LIM domain protein)
- RFC2 (replication factor C subunit 2)
- ADD3 (adducin 3)
- GUSBP11 (GUSB pseudogene 11)
- NBPF10 (NBPF member 10)
- KCTD12 (potassium channel tetramerization domain containing 12)
- E2F2 (E2F transcription factor 2)
- DSP (desmoplakin)
- SORL1 (sortilin related receptor 1)
- TSPAN8 (tetraspanin 8)
- MAFB (MAF bZIP transcription factor B)
- FABP7 (fatty acid binding protein 7)
- SFRP1 (secreted frizzled related protein 1)
- CEACAM6 (CEA cell adhesion molecule 6)
- KRT14 (keratin 14)
- BHLHE41 (basic helix-loop-helix family member e41)
- P2RX5 (purinergic receptor P2X 5)
- FZD7 (frizzled class receptor 7)
- CHI3L1 (chitinase 3 like 1)

Gene set: LJP005 SKBR3 24H-XMD16-144-0.12
